# CPC019 MCF7 24H-BRD-K83929831-10.0

Organism: Homo sapiens
Source: Enrichr library LINCS L1000 Chem Pert
Set type: genes differentially expressed after treatment with a drug or compound
Resource: https://clue.io/

Up-regulated or higher (14):
- ADA (adenosine deaminase)
- CDX1 (caudal type homeobox 1)
- COCH (cochlin)
- DTNB (dystrobrevin beta)
- ELOVL6 (ELOVL fatty acid elongase 6)
- FGA (fibrinogen alpha chain)
- KCTD14 (potassium channel tetramerization domain containing 14)
- PIN1P1 (peptidylprolyl cis/trans isomerase, NIMA-interacting 1 pseudogene 1)
- POU3F2 (POU class 3 homeobox 2)
- PRPF18 (pre-mRNA processing factor 18)
- SRCAP (Snf2 related CREBBP activator protein)
- TNPO2 (transportin 2)
- TRAM2 (translocation associated membrane protein 2)
- ULK2 (unc-51 like autophagy activating kinase 2)

Down-regulated or lower (17):
ARFGEF1, ADSS2, INPP1, MNAT1, OXA1L, LSR, HMGCR, CCL5, DLEC1, BOP1, CENPM, COASY, ATG9A, HMGCS1, DYNLL1, EHMT1, CREB3L1
